Organism: Homo sapiens
Source: Enrichr library LINCS L1000 Chem Pert
Set type: genes differentially expressed after treatment with a drug or compound
Resource: https://clue.io/

Up-regulated or higher (26):
ING1 NR3C1 ZWINT PPP6R1 XK CTRB2 ITGA8 NRP1 COPS8 APBA1 COPS7B ADH5 EPS8 ERG28 NR4A3 NPEPL1 CMAS IGFBP2 TBC1D1 SNCA EYA2 PKLR INF2 DDX47 AHR
ALMS1

Down-regulated or lower (19):
TM9SF3, BAHD1, BABAM2, APOC4, OXCT1, ADGRB1, GABRR2, LAGE3, CASP10, ASMT, HEBP1, RAB27A, BRCA2, OPLAH, PIK3R3, ASH1L, TIMM17B, ASGR2, ATF7IP

Set: CPC007 MCF7 24H-ncgc00183260-01-10.0
